Organism: Rattus norvegicus
Source: Enrichr library DrugMatrix
Set type: genes differentially expressed in rat or human cells and tissues after a compound
Resource: https://ntp.niehs.nih.gov/drugmatrix/

Up-regulated or higher (298):
Acaa2, Acadl, Acat1, Acox1, Acta2, Adh1c, Adi1, Adora1, Adra2b, Adrm1, Agt, Akr1d1, Akr7a3, Akt1, Alad, Aldh3a2, Amigo3, Ang, Ap2m1, Apcs, Apoa2, Apoc1, Asgr1, Atp5mc2, Atp5mf,
Atp5pb, Atp6v1f, B3gnt7, Bag3, Banf1, Bcap31, Btf3, Bzw1, C2, C4bpb, Cacybp, Canx, Cavin3, Ccnl1, Cd302, Cdc42, Cela1, Cept1, Ces1c, Cfl1, Chordc1, Chpt1, Chrna1, Cisd1, Cisd3,
Cltc, Cnn3, Cnpy3, Coprs, Cops9, Coq3, Coq9, Cox5a, Cpn1, Cpt1a, Creg1, Creld2, Cstb, Ctsd, Cuta, Cyb5b, Cyp1a2, Cyp2c22, Cyp2e1, Cyp3a23-3a1, Cyp3a9, Decr1, Depp1, Diaph1, Dnajb9,
Dnajc3, Dynll1, Eef1b2, Ehhadh, Eif2s2, Eif4g2, Emc10, Ephx1, Ephx2, Esd, Fabp1, Fabp7, Fam111a, Fcgrt, Fdft1, Fech, Fetub, Fh, Fmo1, Fth1, Furin, G6pc1, Gchfr, Gclm, Gfer,
Gjb1, Gk, Glod5, Glyatl2, Gstm1, Gstp1, Gstt3, Hadhb, Herpud1, Hikeshi, Hmg20b, Hmga2, Hmgcr, Hp, Hprt1, Hrg, Hsbp1, Hsd17b6, Hspa5, Hspa8, Hspb8, Hspe1, Idi1, Iftap, Il1rap,
Inhbe, Insig2, Insyn1, Irak1, Isca2, Itih3, Jpt2, Kdelr2, Pnp, Kmt5b, Kynu, Lamtor1, Lcat, Ldha, Ldhal1, Lgals8, LOC120102456, Lss, Lypla2, Manf, Map2k5, Mdh2, Mgst1, Mif, Mlycd,
Mrpl17, Msmo1, Mtmr4, Mtor, Mtrf1l, Mtx2, Mvd, Ndufa5, Ndufb11, Ndufb7, Nit2, Nme2, Nomo1, Notch2, Nqo1, Nudt7, Osgin1, P4hb, Pabir1, Paics, Papss2, Pck1, Pdf, Pdia3, Pdia4,
Pgam1, Pgk1, Pgrmc1, Plpp5, Pmpca, Pnpla2, Pnrc1, Pon2, Popdc2, Ppp1r3c, Prdx1, Prdx2, Prph, Prps1, Psma2, Psma5, Psma6, Psmb2, Psmc1, Psmd11, Psme1, Pttg1ip, Pum3, Pxmp2, Pyroxd2,
Rab11a, Rab5if, Rab6a, Rack1, Rad23b, Rbis, Rbm8a, Rcl1, Reep6, Retsat, RGD1561181, RGD1564906, RGD1565157, Rheb, Rnf10, Rnf5, Rpl10, Rpl10a, Rpl32, Rps17, Rps19, Rps5, Rps6kb1, Rps7-ps20, Rps8,
Rpsa, Rraga, Scarb1, Sdc2, Sdf2l1, Sdhd, Sec23b, Selenoi, Serp1, Serpina10, Sft2d1, Slc16a1, Slc22a1, Slc25a20, Slc25a3, Slc27a2, Slc35b3, Slc38a2, Slc38a3, Slc3a2, Slc45a4, Slpi, Smim14, Smpd1, Snrpel1,
Sod1, Sod2, Spp2, Srm, Srsf11, Ssr2, Stip1, Sts, Stt3b, Stx5, Sub1, Sult1a1, SULT1C1, Sult2a1, Sumo3, Syvn1, Tcp1, Tfg, Tfrc, Tgoln2, Timm10b, Timm23, Tmbim6, Tmed2, Tmed9,
Tmem205, Tmem254, Tmem50a, Tmem97, Tmt1a, Tnfsf12, Tor1a, Tprg1l, Tpt1, Tspan31, Txn1, Ugdh, Ugp2, Uqcrh, Urah, Uso1, Usp14, Vps29, Wbp2, Yaf2, Ybx3, Zc3h15-ps3, Zfp36l1

Down-regulated or lower (302):
Fasn, Tubb5, Calm2, Cideb, Dio1, Naxd, Alcam, Sert1, Cdh1, Plaat3, Hsd3b7, Psmb10, Tram1, Acsl4, Tmed7, Pkdcc, Cdk1, Fads1, Pfdn5, Khk, Vkorc1, Nipsnap3a, Wbp11, Prodh2, Rps20,
Ctsc, Cyp2c11, Myadm, Selenbp1, Serf2, Mpc1, Lias, Apoa5, Rbp1, Stard10, Gamt, Sptbn1, Gsta3, Ccs, Dgat2, Tubb4b, Psmd2, Mpnd, Mgat4b, Abca8a, Psmb3, Shfl, Sdhb, Pemt, Anpep,
Cxcl12, UGT1A6, Nfe2l2, Ca3, Fads2, St3gal6, HSD3B, Rps6, Sparc, Scp2, Taldo1, Pecr, Plin3, Dpyd, Dmgdh, Slc10a1, Cox7b, Tsc22d1, Samm50, Spc24, Macrod1, Grpel1, Klkb1, Rnf139, H1f0,
Haao, Pigr, Cxxc5, Avpr1a, Ddc, Vps51, Stmn1, Asic3, Ethe1, Stac3, Plg, Uox, Wbp1l, Cmbl, Rdh11, Vtn, Kcna2, Mtch2, Dhrs1, Ppm1b, Cyp7a1, Serpina3c, Pbld1, Prdx4, Dctpp1,
Cox7a2l, Lage3, Slc37a4, Gdi2, Arhgef19, Hsd17b2, Sf3b2, Rpl12, Atp5mc3, LOC120101643, Echs1, C3, Azgp1, Grhpr, Iah1, Gc, Clk4, Trap1, Selenop, Abcc2, Eef2, Cyp17a1, Pccb, Rnase4, Serpind1,
Cth, Gnmt, Dhtkd1, Etfb, Acox2, Tmem176a, Nudt4, Mal2, G0s2, Prodh1, Enpp2, Lrp1, Cpeb4, Coq10a, Rpl23, Ndufv2, Slco2b1, Npc2, Rnls, Akr1a1, Ccl6, Hao2, Dstn, Fahd1, Hal,
Cpq, Rida, Calm3, Rrp7a, Nrep, Tst, Sult1e1, Slc19a2, Cyp51, Htra1, Cyp2f4, Phb2, Tbca, Cyp2c6, C1qa, Ivd, Golga7, Acaa1b, Atp6v1c1, Afg3l2, Upb1, Slc39a4, Tmem14c, Acly, Mat1a,
Mrpl16, Cyp4f6, Nr1h4, Cp, Psme4, Mrfap1, Agxt2, Proc, Serping1, Nedd4, Gsta2, Cfi, Mrpl9, Enpp3, Ugt2b15, Copz1, Ftcd, Dars1, Sar1b, Tacr1, Sephs2, Pklr, Mrps23, Pgap6, Pmvk,
Spcs3, Lhpp, Nme1, Alb, Pnrc2, Hacl1, Rarres2, Itih4, LOC685548, Dpys, Hmgcs1, Cpb2, Apoe, Hnrnpm, Comt, Rps15, Bckdhb, Tnfrsf9, Nudt16l1, Sccpdh, Pon1, Selenof, Hhex, Fgb, Mrps5,
C9, Churc1, Hpn, Fbxo9, Emc3, Gbe1, Rnf130, Mrpl43, Plpp3, Atp5f1a, Acad8, Abcc6, Hebp1, Pah, Thnsl2, Hnrnpk, Baat, Mrps12, Acadm, CES5, Acsl1, Plk2, Oxa1l, Gckr, Rcbtb2,
Hnrnpf, Ibsp, Abcb11, Srd5a1, Txndc15, Mgmt, Bri3, Shmt2, Dcxr, Gck, Srsf5, Slc2a2, Cd36, LOC679725, Copb2, Fahd2a, Serpina3n, Adra1b, Cyp2a2, Ebpl, Psmb7, Mtarc2, Grn, C4bpa, Nr0b2,
Adipor2, Ddx27, Fcna, Ptgr1, Mcee, Txnip, Tsku, Tars1, Aadac, Eif2s1, Akr1c14, Slc22a18, Otc, Yipf1, Sc5d, Nae1, Bsg, Rps11, Rpl39, Mrps35, Vdac2, Ndufb8, Serpina3m, Psme2, Mtarc1,
Acy1, Dab2ip

Set: Zirconium(IV) Chloride-633 mg/kg in Corn Oil-Rat-Liver-1d
